# GSE186660 2 V 3 NICOTINE MOUSE

Organism: Mus musculus
Source: Enrichr library RummaGEO DrugPerturbations 2025
Set type: genes differentially expressed after treatment with a drug or compound
Resource: https://rummageo.com/

Up-regulated or higher (28):
Get3 Ndn H2ax Nkx3-1 Pfn1 Tmem231 Hoxd10 Tpm3 Rtkn Eif4a1 Jup Ino80e Mindy1 Fndc4 Ptma Apoe Arpc4 Pdlim7 Pdcd6ip Snrpc Rbm38 Rap2b Hmg20b Ybx1 Actb
Efna3 Map1lc3a Ass1

Down-regulated or lower (9):
Dlk2, Miox, Nlrp14, Opn1sw, Piwil1, Pon3, Rpl10, Shox2, Zfp629

Study: GSE186660
